# TMTC3

Organism: Homo sapiens
Source: CM4AI KOLF21J CRISPRi Gene Perturbation Atlas, Harmonizome

Up-regulated genes (286):
ABCA12, ABCC11, ABCC8, ABCG8, ABRA, ACACA, ACAN, ACOT1, ACOX2, ACSM5, ACSS1, ACTA1, ADAP1, ADM2, ALDH8A1, ALG10B, AMPD1, ANKRD61, ANXA1, ANXA13, ANXA9, ARGFX, ASB5, ASMT, ASNS,
ATXN2L, AXDND1, BAHCC1, BAHD1, BHLHE23, BMP1, C13orf42, C17orf78, C1QTNF12, C1QTNF7, C2CD4C, C5orf58, C9orf43, CABP7, CAMKMT, CBR3, CCDC154, CCDC190, CD300A, CDCP2, CDH22, CDKL5, CELA2B, CEP43, CHRNA9,
CNFN, CNTF, COPS8, CPEB4, CPED1, CPHXL, CPSF6, CRYGS, CSPG5, CTF1, CUZD1, DACH2, DACT3, DHRS2, DHRSX, DISP1, DMP1, DNASE1L2, DPP7, E2F5, EHMT2, EML5, ENTHD1, ENTPD3, EPO,
ERCC2, ERVW-1, ESPNL, F10, F2, FAAH, FAM131C, FAM25G, FAM3B, FAM47E, FBLN7, FBXW10B, FERMT3, FETUB, FIMP1, FMC1, FOXI3, FOXN4, GDF15, GDF7, GINM1, GLOD5, GLYATL1B, GPHN, GPRC6A,
GRAMD2A, GTF2A1, HACL1, HCST, HEPACAM, HES4, HGD, HLA-DRA, HNF4A, HPCAL4, HPGD, HS6ST3, HSDL2, HTR1B, ICAM4, IL15RA, IL33, INPP4B, IRF6, IZUMO3, KCNJ2, KCNJ9, KLK5, KY, LAT,
LDLRAD2, LEF1, LMLN, LOC107986837, LPO, LRRC37A, LRRC8E, LRRK2, LTN1, LY6K, MALT1, MAP3K19, MAP3K6, MAPDA, MFNG, MGAM, MKRN1, MLC1, MRPL11, MS4A13, MST1, MUC16, MUCL3, MYF6, MYL5,
MYL7, MYZAP, NCKAP1, NDRG1, NDUFB1, NFIX, NKD2, NMNAT1, NPPC, NRIP2, NUDT7, OAS3, OMG, OOSP3, OR2B6, OR4M2, ORM2, OSGIN2, OVOL3, P2RX1, P2RY6, PA2G4, PABPC1L2A, PABPC4L, PADI4,
PBOV1, PCDHA2, PCDHAC1, PCDHGA4, PEAK3, PIK3AP1, PLA2G4D, POFUT3, POPDC2, PRAM1, PRB2, PRDM16, PRDM7, PRICKLE4, PROM2, PTGES3L, PTH2, RAD21L1, RAD9B, RAMP3, RANBP3L, RASSF9, RDH12, RERGL, RFC4,
RGS9BP, RHOJ, RIC8B, RNF222, ROM1, RRAD, RTP1, SCARA5, SCARF1, SCGB1A1, SCN10A, SELL, SFXN3, SIAH3, SIX1, SLC10A6, SLC19A2, SLC22A5, SLC22A8, SLC30A10, SLC5A12, SLC5A9, SMC1A, SMC6, SMIM31,
SMIM45, SMKR1, SNAI2, SOST, SOX21, SPAG16, SPAG17, SPAG4, SPATA31F1, SPATA31G1, SPTSSA, STBD1, STRIT1, SYCP1, SYTL4, TAFA1, TAS1R1, TBX6, TDO2, TEKT3, TENT5D, TEX48, TGFB2, TIA1, TJAP1,
TLL1, TM6SF2, TMEM176B, TMEM184B, TMEM222, TMEM273, TMEM79, TMEM81, TNC, TNFRSF9, TNFSF13, TNFSF9, TNNI1, TP73, TREH, TSEN34, TSSK4, UBE2QL1, UHMK1, UPP2, USP26, USP39, VCX3A, VEGFD, VENTX,
VPREB3, VSIG1, ZBTB12, ZBTB3, ZFP36, ZFP69B, ZNF107, ZNF20, ZNF263, ZNF276, ZSCAN1
